TAL1 KD HUMAN GSE54075 CREEDSID GENE 2565 UP
Homo sapiens, ChEA3 benchmark signatures

Content: genes that go up after a single transcription factor is knocked out, knocked down or overexpressed (GEO study)

Genes (242):
A2M, ABCA11P, ACE2, ADAD1, ADAMTS19, ADCYAP1, ADRA1D, AK7, AKR1B1, ANKRD13C, APCDD1L, APPL2, AQP2, ARG2, ARHGAP42, ARHGEF3, ARX, ATL1, BBS7, BCL2L10, BCL3, BEAN1, BHLHE40, BHLHE41, BPIFB3,
BRMS1L, BTBD3, C3AR1, CA13, CALB1, CALHM5, CAV1, CCL3, CCL5, CCND1, CCNG1, CDX4, CHMP7, CHPF, CHURC1, CIB3, CITED2, CLPS, CLRN1-AS1, CMTM6, CNTF, COL3A1, COL6A1, COL9A3, COX4I1,
COX7A2L, CPD, CPNE3, CSF2, CTCF, CXCL11, DHX15, DHX37, DICER1, DIS3, DKK1, DRP2, DUSP6, ECM1, EDEM1, EGR3, EIF4EBP1, EPHX1, EREG, EVI2A, EVI2B, FAM177B, FAM50B, FERMT2, FMO1,
FRG2, FRMPD1, FST, FYRD1, FZD6, GBP5, GDF11, GEM, GJA1, GJA4, GLUL, GNB5, GPR141, GPR183, GPX7, GUCY1B1, HEY1, HIC1, HMX3, HSD3B7, IFI16, IFIT1, IGFBP7, IGLL1, IGLL5,
IL18R1, IL18RAP, IL1RAPL1, IL23R, IL2RB, ITGA2, ITGAX, ITGB1BP2, KBTBD8, KDELR3, KDM1A, KDM3A, KIAA1191, KLF2, KLK12, KRT86, KRTAP13-4, LAX1, LCE1A, LDLRAD3, LETMD1, LINC00290, LONRF1, LRRC26, LRRC42,
M6PR, MAB21L1, MAN2A1, MAP1LC3B, MAP4K3, MAPK8IP2, MARS2, MED20, MIEN1, MORF4L2, MRPL41, MT3, MTMR12, MYCN, MYEOV, NLRP3, NMD3, NNMT, NUDT15, OASL, OR4K1, OR5H6, OSBPL9, PAPSS1, PCBD1,
PCBP3, PFKP, PLCH1, PLEK, PLEKHB2, PLS3, PNRC2, PPCDC, PPIF, PRKG2, QRFPR, RAB23, RAB4B, RABL3, RAD51AP1, RAMAC, RCAN1, RDH10, RFC3, RGL4, SACM1L, SALL3, SCUBE3, SEMA3D, SERPIND1,
SERPINI1, SFT2D3, SGPP1, SH2D2A, SLA, SLC23A2, SLC35C1, SLC39A10, SLC39A6, SLC7A6, SLC7A7, SMAD2, SPAG1, SRP54, STAMBPL1, STAT4, STXBP5, SYNJ1, SYPL1, SYTL4, TAF2, TBX21, TCL1B, TDG, TEX261,
TFB2M, TFPI2, THAP12, THBD, THOC3, TLR8-AS1, TM4SF18, TMEM131, TMEM158, TMEM168, TMEM50A, TNKS2, TNP1, TNPO1, TOX, TRAM1L1, TRPV5, TXK, TYROBP, UBA3, USP12, USP14, UTF1, UTS2, VAMP3,
VPS45, WASHC5, WFDC9, WNT11, XRN2, YIPF1, ZBTB5, ZCCHC9, ZMAT3, ZNF175, ZNF267, ZNF600, ZNF627, ZNF791, ZNF800, ZNF804B, ZNF83
